# Abiraterone acetate_H4

Organism: Homo sapiens
Source: Harmonizome dataset Tahoe Therapeutics Tahoe 100M Perturbation Atlas
Set type: drug perturbation
Association: gene-drug perturbation associations by differential expression of gene following drug perturbation
Measurement: gene expression by RNA-seq

Abiraterone acetate perturbation in H4 cell line (Tahoe Therapeutics)

Increased expression (100):
- NDRG1 (N-myc downstream regulated 1)
- IGFBP3 (insulin like growth factor binding protein 3)
- MT2A (metallothionein 2A)
- LOC112694756 (uncharaterized LOC112694756)
- EGFR (epidermal growth factor receptor)
- SRRM2 (serine/arginine repetitive matrix 2)
- KCNMA1 (potassium calcium-activated channel subfamily M alpha 1)
- PLEC (plectin)
- VEGFA (vascular endothelial growth factor A)
- RPL35A (ribosomal protein L35a)
- RPL37A (ribosomal protein L37a)
- HSP90AB1 (heat shock protein 90 alpha family class B member 1)
- TPM3 (tropomyosin 3)
- RPL34 (ribosomal protein L34)
- MSN (moesin)
- RPL3 (ribosomal protein L3)
- RPS12 (ribosomal protein S12)
- NCOR2 (nuclear receptor corepressor 2)
- EEF2 (eukaryotic translation elongation factor 2)
- YEATS2 (YEATS domain containing 2)
- DTNA (dystrobrevin alpha)
- RACK1 (receptor for activated C kinase 1)
- PDIA3 (protein disulfide isomerase family A member 3)
- SLC6A6 (solute carrier family 6 member 6)
- RPLP2 (ribosomal protein lateral stalk subunit P2)
- TNIP1 (TNFAIP3 interacting protein 1)
- RPS17 (ribosomal protein S17)
- RPS8 (ribosomal protein S8)
- TPI1 (triosephosphate isomerase 1)
- GBE1 (1,4-alpha-glucan branching enzyme 1)
- RPL23 (ribosomal protein L23)
- NFE2L1 (NFE2 like bZIP transcription factor 1)
- KMT2E (lysine methyltransferase 2E (inactive))
- EIF4H (eukaryotic translation initiation factor 4H)
- PRKCE (protein kinase C epsilon)
- GNPDA1 (glucosamine-6-phosphate deaminase 1)
- PPP1R15A (protein phosphatase 1 regulatory subunit 15A)
- PRRC2A (proline rich coiled-coil 2A)
- HSP90AA1 (heat shock protein 90 alpha family class A member 1)
- HNRNPH1 (heterogeneous nuclear ribonucleoprotein H1)
- ENO2 (enolase 2)
- SET (SET nuclear proto-oncogene)
- FOSL1 (FOS like 1, AP-1 transcription factor subunit)
- FAM219A (family with sequence similarity 219 member A)
- RPL7 (ribosomal protein L7)
- LIMCH1 (LIM and calponin homology domains 1)
- FAM13A (family with sequence similarity 13 member A)
- ANKRD11 (ankyrin repeat domain 11)
- ARRDC3 (arrestin domain containing 3)
- RNASE1 (ribonuclease A family member 1, pancreatic)
- HLA-A (major histocompatibility complex, class I, A)
- SLC25A6 (solute carrier family 25 member 6)
- FLNA (filamin A)
- POTEF (POTE ankyrin domain family member F)
- SLC2A1 (solute carrier family 2 member 1)
- INSIG2 (insulin induced gene 2)
- RPL17-C18orf32 (RPL17-C18orf32 readthrough)
- PDIA6 (protein disulfide isomerase family A member 6)
- NUP58 (nucleoporin 58)
- ZNF395 (zinc finger protein 395)
- RPS4X (ribosomal protein S4 X-linked)
- RPL31 (ribosomal protein L31)
- TMSB10 (thymosin beta 10)
- RPS19 (ribosomal protein S19)
- CD109 (CD109 molecule)
- PCBP2 (poly(rC) binding protein 2)
- S100A9 (S100 calcium binding protein A9)
- KTN1 (kinectin 1)
- AKAP12 (A-kinase anchoring protein 12)
- EEF1G (eukaryotic translation elongation factor 1 gamma)
- RPS3 (ribosomal protein S3)
- SP3 (Sp3 transcription factor)
- HSPA8 (heat shock protein family A (Hsp70) member 8)
- RPL35 (ribosomal protein L35)
- RBPJ (recombination signal binding protein for immunoglobulin kappa J region)
- SLC2A3 (solute carrier family 2 member 3)
- HDGF (heparin binding growth factor)
- PPFIA4 (PPFI scaffold protein A4)
- MCL1 (MCL1 apoptosis regulator, BCL2 family member)
- FTH1 (ferritin heavy chain 1)
- VIM (vimentin)
- ANP32B (acidic nuclear phosphoprotein 32 family member B)
- GPRC5A (G protein-coupled receptor class C group 5 member A)
- RPL13A (ribosomal protein L13a)
- CBX3 (chromobox 3)
- ERO1A (endoplasmic reticulum oxidoreductase 1 alpha)
- YBX1 (Y-box binding protein 1)
- COXFA4 (cytochrome c oxidase associated subunit FA4)
- RAB6A (RAB6A, member RAS oncogene family)
- SUPT5H (SPT5 homolog, DSIF elongation factor subunit)
- RPL21 (ribosomal protein L21)
- RPL36 (ribosomal protein L36)
- HSPG2 (heparan sulfate proteoglycan 2)
- HERC3 (HECT and RLD domain containing E3 ubiquitin protein ligase 3)
- RPS20 (ribosomal protein S20)
- EEF1D (eukaryotic translation elongation factor 1 delta)
- CLEC1B (C-type lectin domain family 1 member B)
- DNAJC5 (DnaJ heat shock protein family (Hsp40) member C5)
- DIAPH3 (diaphanous related formin 3)
- ZNF160 (zinc finger protein 160)

Decreased expression (100):
GAPDH, HSPA5, SLC7A11, KYNU, EXT1, FNDC3B, COL6A3, CANX, HSP90B1, AHNAK, CD44, ASPH, OSMR, LOX, VCL, MAP1B, PDLIM5, GLIS3, NAMPT, CXCL8, PHF14, ZFAND3, SQSTM1, LMAN1, IGFBP5,
GARS1, ZBTB20, VMP1, COPB1, TPM4, INHBA, TXNRD1, IGF2BP3, MCTP2, NABP1, SCFD2, SIPA1L1, ANKRD28, GNB1, NCOA7, NALF1, SEMA3A, TNNC1, MDM2, SPAG9, WWTR1, MICAL2, LDHA, ATXN1, SERPINH1,
FBXL17, CARS1, CREB5, CLINT1, BRIP1, CYP1B1, DST, NIPBL, SBF2, TNS3, TMEM263, USP34, PGK1, SEC31A, STK17A, FAF1, TTC3, ACTN1, EGR1, SLC38A2, TPTE, LYPD6B, PABPC1, MB21D2, ZSWIM6,
SMURF2, GFPT1, MBNL1, FUS, KDELR2, LRRC49, GFPT2, TFPI, SLC38A1, NIBAN1, GPR173, DGKD, YWHAE, ARID4B, LPP, SUPT3H, NR3C1, NUP214, ATM, PTPRG, ATP13A3, MBD5, AP3B1, PALLD, ACTN4
